# ARG2

Organism: Homo sapiens
Source: CM4AI KOLF21J CRISPRi Gene Perturbation Atlas, Harmonizome

Up-regulated genes (242):
ABCB8, ABCC12, ADAM7, ADTRP, AGAP2, AIFM3, AK3, ALPG, AMBP, ANKRD62, ANO6, APOBEC1, AQP8, ARPP21, ASAH2, ASB17, ASB4, ASGR2, ATP6V0A1, ATP6V0B, B3GNT3, BEST1, BLNK, BRD3, BRINP1,
BRPF1, BSPH1, C1orf162, C1S, C20orf204, C4BPA, C6, CAGE1, CAPN8, CARD9, CCNB3, CD160, CDK4, CEACAM6, CELA2A, CHRM3, CHST7, CIROZ, CLDND1, CLEC18C, CLEC7A, CLN5, COLEC10, CPSF4L, CSF3R,
CT55, CTXN2, CUBN, CYP1A1, CYP8B1, DACT1, DIPK2A, DOC2B, DPH7, DQX1, DRC1, DRD3, ELAVL4, ELOA2, EMCN, ENTHD1, EPO, ERMN, FAM9C, FCER2, FCGR3B, FGL2, FOXG1, FOXP2, GABRA4,
GATA5, GCKR, GDAP1L1, GFM1, GJC2, GLYATL1B, GNAT3, GOLGA8R, GPD1, GPR61, GREP1, GSPT1, H1-0, H4C12, H4C14, HIPK1, HNRNPM, HUS1B, IGF1, IL17B, IL26, INSYN1, IQCF1, IRX1, IRX4,
IRX5, ITGB2, IYD, JADE3, JAML, KANSL3, KASH5, KCNA5, KCNA7, KCNH3, KIAA1143, KIAA2013, KLHL34, KLHL35, KNG1, KRABD5, KRT86, LGSN, LMNTD1, LMX1B, LRRC36, LRRC73, LY6S, MAB21L2, MACROH2A2,
MAGEA6, MCHR2, MEIKIN, MESD, MGP, MINAR1, MIS18A, MISP3, MMP12, MRTFA, MUC13, MUSK, MYBPC3, MYH13, MYO16, NAA11, NCBP2AS2, NCKAP1L, NDUFA5, NOTCH2NLB, NPIPA3, NR1I2, NR5A2, NTAQ1, NYAP2,
OR1L6, OR2D3, OR4F15, OR52E5, OR6N1, P2RX7, P2RY2, PCDHA3, PCDHB10, PCDHB9, PCDHGB4, PCOLCE, PDE1B, PDZRN3, PES1, PEX5L, PGBDF, PIK3AP1, PITX3, POPDC1, POU4F1, PPP1R3C, PRSS37, PRSS51, PSMA7,
RAB33B, RAB44, RALY, REN, RGPD3, RGS11, RHEB, RHOXF2, RLF, ROR2, RSPH10B, RSPH10B2, RSPO3, RUFY4, S100A3, SAG, SBSN, SCN2B, SCRT1, SEM1, SERPINA10, SH2D6, SH3RF3, SKOR1, SLC17A8,
SLC22A7, SLC23A1, SLC23A3, SLC25A31, SLC6A8, SLC7A9, SPAG8, SPATA46, SPDYE11, SPI1, SPMIP5, STK24, STXBP5L, SUN3, TAS2R1, TBC1D21, TCEAL7, TERB2, TFPI, TMEM275, TNFAIP8L2-SCNM1, TNFSF10, TPPP3, TRIM50, TRPM2,
TSC22D1, TTC22, TTLL8, TUBB1, TXN, UBE2D3, UMODL1, UNC13C, VCX3A, WDR77, ZACN, ZAR1L, ZC3H11B, ZFP92, ZNF688, ZNF99, ZPLD1
